# Trimetrexate_NCI-H661

Organism: Homo sapiens
Source: Harmonizome dataset Tahoe Therapeutics Tahoe 100M Perturbation Atlas
Set type: drug perturbation
Association: gene-drug perturbation associations by differential expression of gene following drug perturbation
Measurement: gene expression by RNA-seq

Trimetrexate perturbation in NCI-H661 cell line (Tahoe Therapeutics)

Increased expression (100):
COL11A1, ADGRL2, CTNNA2, CDH6, ERBB4, CDH10, MEIS2, TENM3, RALGAPA1, ZC3H12B, TMSB10, HS3ST5, COL3A1, SAMD4A, ZC3HAV1, NTM, TTC3, PARD3B, MT2A, IGF2, USP25, HCN1, SEMA3C, CADM2, SYT1,
SEMA3A, ZCCHC7, CLU, FTL, EIF4G3, BAZ1A, CRISPLD1, TOX, PLPP1, APLP2, RASAL2, SIPA1L1, UACA, SHROOM3, SMURF2, GBE1, COL1A2, NCAM2, PCDH7, TMEM165, AKAP13, SRP54, SPAG9, SLIT2, WNK1,
JMJD1C, USP9X, MDM2, NF1, GLS2, TNPO1, SPIDR, SLC44A5, LPIN2, SOX5, ABCA1, OSBPL8, NRG1, LRPPRC, KLF7, ZEB2, EHBP1, IMMP2L, P4HB, CREBBP, GALNTL6, ZNF217, HS2ST1, SEMA3E, ZSWIM6,
NHSL1, NFE2L2, NRIP1, CCNYL1, RCOR1, AAK1, DST, ZNF146, HYCC1, GOLPH3, UBAP2, SIPA1L3, GOLGA4, DIP2B, ARHGAP24, PTGES2, SLC5A3, GLG1, HNRNPC, CHD1, GAB2, SCFD2, TKT, ACBD6, NCOA2

Decreased expression (100):
VIM PABPC1 NUCKS1 PTMA RPS8 ANKRD33B ITGB1 RPS6 HSP90AA1 CDH19 GAPDH PDE4D PEG10 DEK MKI67 NAP1L1 TOP2A RPS16 ENAH MRPS30 HMGB1 GPC3 HP1BP3 HSP90B1 QKI
ATP5F1B RPL26 RPL9 ROBO1 FNDC3A ZFAND3 EMP1 RPS27A NAMPT RPLP1 ARL6IP1 PDCD5 HSP90AB1 RPL12 CD55 SKIC3 NFKBIA ARID1A CENPF AKAP9 MTDH ANXA2 BMPR2 KIF4A RPL5
OGA LYPLA1 RAI1 HNRNPM RPL19 SMARCC1 PFN1 ELF2 CAPNS1 LDHB CTNNB1 TPX2 PGK1 HIP1 SLC25A5 HMGA1 CCNY HNRNPU STAG2 CKAP2 ATP5F1E NDC80 ARHGAP11A HMGB2 TM7SF3
RPL11 IGF2BP1 ACTR3 POTEF RBM39 HNRNPA2B1 RPS25 RPS15 DYNC2H1 CEP128 NPM1 RAB10 SYAP1 NACA RPL36A ATXN2 CCT6A KIF18B RAPGEF2 PGAP1 ERRFI1 RPL23 SMAP1 CSDE1 ST13
